# CHRM1

Organism: Homo sapiens
Source: Harmonizome dataset LINCS L1000 CMAP CRISPR Knockout Consensus Signatures
Set type: gene perturbation
Association: gene-gene associations by differential expression of gene A following perturbation of gene B
Measurement: gene expression by L1000 assay

cholinergic receptor, muscarinic 1. The muscarinic cholinergic receptors belong to a larger family of G protein-coupled receptors. The functional diversity of these receptors is defined by the binding of acetylcholine and includes cellular responses such as adenylate cyclase inhibition, phosphoinositide degeneration, and potassium channel mediation. Muscarinic receptors influence many effects of acetylcholine in the central and peripheral nervous system. The muscarinic cholinergic receptor 1 is involved in mediation of vagally-induced bronchoconstriction and in the acid secretion of the gastrointestinal tract. The gene encoding this receptor is localized to 11q13. [provided by RefSeq, Jul 2008] (NCBI Entrez Gene Database, 1128)

Increased expression (250):
ADO, DCN, PTGIS, SRPX, ASPN, THBS2, SERPINF1, MGP, CCND1, PPP1R1A, LGALS1, RPS4Y1, SSBP2, APOD, CPVL, CP, KRT19, PFN2, GAS1, IL13RA2, EGR2, FN1, GPX3, VCAN, PLN,
MFAP5, LUM, C3, CRIP2, SERPINA3, UCHL1, ALDH1A3, PDGFRL, ANXA5, AKR1C2, BAD, PMP22, A2M, MOXD1, FBLN1, AKR1C1, IPO13, ADH1B, ELK3, PDLIM3, HNMT, GSTM3, PHACTR2, NFKBIE, LPAR1,
MSMB, RAMP1, TXNDC9, CILP, PLOD2, MYH11, CHRDL1, DEFB1, HOXB2, ENPP1, CFH, MMP7, BAG2, NIBAN1, MS4A6A, MDFIC, PEG3, SPON1, LPXN, CTSK, GUCY1A1, AHR, ALB, EFHD1, ZCCHC24,
WWTR1, ANXA4, PROM1, RECK, PNMA8A, BEX4, ITM2A, F3, SPARC, IDH2, SEMA3C, RARRES1, METRN, CD302, CALHM2, ASRGL1, AKR1C3, COL4A5, ARMCX1, ECM2, EEF1A2, NPY1R, FIS1, DPYD, SDC2,
SFRP4, SGCE, SMYD3, PRKAR2B, C1QTNF3, LY86, ARL6IP5, GLT8D2, SSPN, STEAP1, PBX3, PHLDA2, RCAN2, FEZ1, TMEM165, MFAP4, ADAMTS5, PLAAT3, CPE, COL15A1, RGS10, SFRP1, GSDME, GNAS, LY6E,
IGF1, CCR2, LDOC1, TGM2, CXCL12, SAMHD1, CAVIN3, GSN, GTPBP8, KCTD12, KCNS3, OGN, ACTG2, COLEC12, LIMCH1, ADAM9, KRT18, ATXN1, LTBP2, SCPEP1, FGL2, DPYSL3, CDKN1C, RTN2, PLAAT4,
RAB40B, AKAP12, PTGER3, SH2B3, EIF5A, ARHGAP29, COL4A6, NID2, BPIFA1, CLEC3B, EVI2A, MYOC, ZFPM2, STARD13, ADAMTS1, PRKCB, SERPINA5, BICC1, SEMA4C, PDP1, SYNE3, STAT3, TSPYL5, RAB20, OSR2,
CDC20, AMIGO2, CFI, RNH1, SPOCK1, IRF8, NACC2, CDCA4, ADAM28, NDN, NCAM1, PTN, DCTN3, PRNP, RPS6KA5, NID1, VWA1, TMEM47, DSE, POSTN, PHTF2, KYNU, PCLAF, CLEC2B, C4BPA,
MN1, SPON2, FUCA1, CX3CR1, AKR7A3, RNASE1, VTCN1, PLAT, SLIT2, IL10RA, RNASE6, FASN, GPR183, ATP5F1C, ZEB1, HDAC9, NELL1, CES1, ST6GAL1, ARG2, MAN1C1, PRRG1, CEL, SH3TC1, PTPRD,
BMPR1A, FAM3C, XPO7, GNA11, FCGR2B, SMARCD3, CBX6, THBS1, TNS1, ADCY1, GULP1, NXN, RGS5, HOXA5, PLEKHO1, NUP85, AP1S1, ETFB, MRPL12, SH3GLB2, MS4A4A, MYH10, SNX10, CGRRF1, ENPP2

Decreased expression (249):
HSPB1, KRT14, AQP3, PI3, HMGCS1, SPRR1B, KRT6A, SERPINB5, CEACAM6, KRT16, S100P, KRT1, XIC, NFATC3, LEF1, CA12, TRIM29, DSG3, S100A12, S100A7, AUTS2, CHAC1, KLF5, FBXO11, DSG1,
CRCT1, DSC2, SPRR1A, KRT15, PTPRZ1, PKP1, SPINK5, MGAM, KRT5, PAX5, CYP4F3, CDH17, FGFBP1, SERPINB2, SPRR2B, S100A9, CLCA2, KRT13, SLC39A8, CALML3, CHIC2, KRT6B, MMP12, RHOB, CEACAM8,
SERPINB4, RELB, FGFR1, SERPINB3, ARG1, CST7, POU4F1, CEACAM5, ITPRID2, CXADR, PPBP, CSTA, SCGB2A2, S100A8, BMP2, MARCKS, ITGA6, KLK10, ALDH5A1, NSG1, LGR5, DSP, BANK1, CCNA2, LY6D,
TYRP1, POF1B, CXCL14, ZNF750, SFN, NTRK2, MMP9, TARP, SLC16A1, ATF3, ABLIM1, PDLIM1, FERMT1, CLC, TCN1, NAV2, SYBU, TP63, XK, SPINK4, EFNB2, ANXA3, LYPD3, NELL2, PDZD8,
CSF2RB, HSPA5, RHCG, HMGCS2, LORICRIN, APOBEC3A, TPP1, EZR, CTNNA2, LAMP3, CXCL1, CRISP3, SLC7A1, KLK11, PCSK1, POU2AF1, CXCL8, PRG2, CNTN1, WDR7, ADD3, SLC1A1, IRS2, HEPH, MSX1,
IL36G, VSNL1, PERP, EDNRB, SRD5A1, BCL11B, PAN2, LASP1, SERPINB1, DLX2, KDM5A, CHD7, PRSS21, SCGB1D2, NEBL, DEFA4, SCEL, KCNK12, CSRP2, BCL2A1, KRT17, SLPI, TARBP1, EREG, IVL,
FCN1, ID3, SLC2A3, KLF6, ATP2A3, MAP4K4, ROBO1, LGALS4, GATAD2A, CD79A, PITX3, HSD11B2, JUP, RGS13, BDNF, SPRR3, LRP4, SLC3A2, P3H2, KLK8, CD19, STK32B, ZNF165, LCK, SLC47A1,
AQP9, IL1R2, SLC7A11, DSC1, CPA3, GAP43, CHI3L1, ATP1B3, GALNT1, KLF7, GAD1, MKNK2, RALBP1, ZFP36L1, SWAP70, FOXE1, PRTN3, PTCH1, LGALSL, SPRY2, CEMIP, SRSF5, FABP5, ARPP21, PGGHG,
CEACAM1, CDH2, NDRG1, MS4A3, SCD, TGM1, CST1, BTN3A3, NOX1, SPINT2, CASP7, VPREB1, EIF2AK2, CNR1, HSPA2, TFF3, JUND, CWH43, PGAP2, SLC18A2, RBM34, GPM6B, TCL1A, IL1RN, LYST,
TCF7, RASIP1, SLC6A14, MBOAT2, NCOA6, SLC27A2, HSP90AA1, MAGEA11, MAP7, JUNB, SH3YL1, FOXG1, BTG1, EPHA2, UXT, PIP5K1B, CALB1, FABP1, KLF2, PLCB3, TSPAN3, KRT20, TCHH, RASGRP1

Link: https://ncbi.nlm.nih.gov/gene/1128
